# SARS-CoV MA15_Day2-PFU-10^4_None_GSE50000

Organism: Homo sapiens
Source: Harmonizome dataset GEO Signatures of Differentially Expressed Genes for Viral Infections
Set type: virus perturbation
Association: gene-virus associations by differential expression of gene following viral infection
Measurement: gene expression by microarray

Increased expression (300):
SPACA7, RAB8A, SAA1, PPFIA3, LOC101929327, ISG15, CNGB3, SMPD3, SHISA5, GGPS1, EMILIN2, TRNT1, ECE2, LGALS3BP, HLA-A, PSME3IP1, CPNE2, AARS1, GNG12, SDCBP, FURIN, HNRNPD, NAPA, PRMT6, ARMC7,
ZMYND15, DHX58, LAP3, ZNF18, LGALS8, BCL2L13, MRPL30, MCM9, CXCL16, DRD4, TEP1, COA5, OR8J3, SNAP29, KATNA1, SCYL2, TASL, TTC22, UQCRQ, HELB, DYNLT2B, IRF7, USP9Y, HLA-G, GRPEL1,
TTC1, AGAP2, C1R, FMN1, POLR3B, ALDH1L2, SCG2, HMGA1, TYR, ADGRG3, TTC39B, STAG3, PARP8, SPOCK1, LEPROTL1, GRAP2, PLAC8, RNF149, SYK, CXCR2, GPR107, ALG12, CA6, NIPSNAP3A, POLR1A,
ELP5, TPRG1, SAP30BP, METRNL, ADAM17, NUP50, RNF121, PSTPIP1, ARK2N, HARS1, SMYD2, TSPO, STXBP5L, RNF41, IFITM3, UFD1, TAP2, CFB, RANBP3, CLINT1, VTI1A, GDF15, TMEM38B, ZBP1, PDHX,
HLA-F, A2M, NUPR1, IGSF6, STX4, TMC3, LITAF, ALKBH1, PTPN22, COL23A1, MAPK1IP1L, UMPS, RNF220, TIFAB, CERK, PHF6, RUVBL1, PIWIL2, DEDD, PSME2, MRGPRX3, TLR6, GSDME, POLD3, NCS1,
LSM1, SLC16A10, ADAMTS3, PSMD4, CLN8, SERPING1, ZBTB7B, FAM167A, DOK2, TMEM11, LPXN, DDX56, RNF114, SMG5, MEFV, USP37, KCNG3, FAS, HSPBAP1, NBAS, UBE2L3, RAB5IF, NMT1, MRPL1, TIMP4,
PSMB8, ATG16L1, MOCS2, H3C3, MAPK9, C14orf39, CACNB3, DERL1, TRAPPC14, FOXD4, RUNDC3B, ARL4C, DEF6, RASGEF1C, THAP7, TMBIM4, PLA1A, RIOK1, PDSS1, GNL3, RLIM, SNRPD1, FCGR1A, PCSK5, GPR65,
CWC25, HSPA9, IQCK, TENT2, ANAPC7, TIRAP, CCDC12, HSPB1, TMA16, SLC5A9, OSTC, SYS1, USP42, DDIT3, ASB4, CEP295NL, G3BP2, ENC1, RAD18, TMEM209, RSBN1L, MTBP, ZWINT, EIF6, ARHGAP30,
COCH, CPAP, POLR3D, RNPS1, B4GALT1, GLOD5, RBKS, SELENOW, EIF4E3, IFI44, DIO3, UPP1, ITGAM, WDR19, NUS1, CTDP1, OR7G2, SHC1, DDX60, FBXO6, SAMSN1, FGD4, EXOSC4, SMARCA4, CFAP184,
APOA1, NLRC3, NCOA3, HLA-E, KRT36, CD48, KARS1, COX18, NLE1, ISG20L2, TEKTL1, EIF1AD, HSPB8, TRIM6-TRIM34, ARRDC4, IL17B, PSMA7, EIF4EBP1, NUP62, SPATS2L, MARCHF1, KNG1, UNC13D, PSMD7, NUBP1,
HSD17B12, E2F3, CASP4, GTF2F1, UTP4, SLC9A8, DNAJC16, DDX31, FCF1, LOXL4, SLC16A6, ERVFRD-1, SLC29A3, DNAJC25, ERGIC1, PRMT2IP, SLC25A37, TGFA, NUBP2, PRDM4, ANKDD1A, PMPCA, ARPC1B, MMADHC, IL17RC,
ZNF655, INTU, SLC26A1, CKLF, FAM170B, TESPA1, PLAU, RRP9, CACNA1H, PRKRIP1, PARP11, RIPK3, IFRD1, SMC1B, ISG20, STYK1, DPH5, PCDH10, SRXN1, SEC16A, TNFRSF9, ANGPTL3, EFHD2, KLHDC8A, TTYH1

Decreased expression (300):
NBR1, ROBO1, CADM1, NPR2, NCKAP5, PTK2, HDAC7, ROBO2, RUBCN, GSG1L, MACO1, ABL1, EDIL3, NHLRC2, CDKL2, FBLN5, TMEM245, FAT3, PCBP3, SUCLG2, APLP2, OSBPL6, MAMDC2, YBX1, CDC23,
FH, PURB, LRRN2, PBRM1, PDE3A, C1QTNF12, DSTYK, SLC7A13, ATRN, ARHGEF3, CLEC4G, NEGR1, ALOX5, WNT10B, ACADM, GPR155, HFE, POU3F4, APC, ASTN2, TEX11, MAPK3, NT5DC2, KIAA1549, DBNDD2,
KLF12, GLT8D2, PABPC4L, PDE4A, PURG, ANTXR1, SGCE, TEAD1, ATP13A3, TDRD3, OLFML2A, PTX4, ZC3HAV1L, NUDT7, BPTF, TRIM32, PACRG, CAND2, PCOLCE2, RGS3, SLC24A3, CDADC1, HOMER3, RGMB, ADAMTSL1,
TWSG1, SLC22A17, CAPN7, USP33, POFUT3, COBLL1, MARCHF8, PLEKHH2, SCUBE2, BMP4, TSHB, C1orf94, ABCG4, ZDHHC20, COX7A2L, GJC2, TMTC4, PON2, BLK, LAMB2, CLCN3, CLSTN1, EPHB4, PM20D1, SEPTIN3,
OAZ2, JMY, PEBP1, ITFG1, KIF3C, STMN2, SESTD1, RMND5A, UTRN, VWA8, ZNF385B, PTPRM, INPP5E, ASPA, HEPACAM2, CDKN2C, CSAD, LAMA2, BACE1, FAM171A1, PRKD3, UBXN2A, PGM5, MAGEE1, FAT4,
GPD2, MMGT1, TUSC3, TKTL1, PLAGL1, MEGF6, REEP1, DYNC2H1, KANK3, CDH2, PCCB, SCG3, CXXC4, ZSCAN30, ANGPT1, TMEM64, COLEC12, DYNC1LI2, EIF2AK3, TSPAN8, TSC2, SLC35A5, TMCO1, AGMO, SLC5A5,
FBXL3, ITPR2, POGLUT3, CTHRC1, SIPA1, SLC26A3, PPP3CA, ADD3, PPM1B, RSF1, CTTNBP2, OR4C3, UBR1, COL14A1, PLLP, INSR, THAP12, ATP2A3, PCDHGA9, ENPEP, BRWD1, SMURF2, DCUN1D4, SMAD9, PTN,
KCNA6, PCYOX1, IDS, IMMP2L, PDE1C, GLCCI1, IGDCC4, CFH, PARD3, MON2, SMARCA1, COL27A1, NET1, GLRX5, MAPRE3, COL4A6, SLC8A3, ASXL3, CFAP20DC, SCN1A, SUDS3, MICAL2, DNAI1, EPAS1, GREM2,
HMCN1, SLC11A2, NDUFC1, EBPL, HBS1L, AK7, UBXN6, ANGPTL1, RPS29, NDRG3, CDKN1B, SEC63, TSLIG2, PDK1, RAI1, ARMH4, NTN4, XRCC5, TBC1D4, RCN2, SH3D19, GFRA4, GALNT17, MYO1B, TXLNG,
MBLAC2, RAB44, RPL11, ELOVL5, MYO1D, STK25, LIN7B, FRMD6, HECTD3, CD59, TFB2M, TRIM35, KCNIP4, CTSO, LIMD1, MYH10, RALGPS2, CDC14B, EMP2, PRRT2, PPM1L, PKDREJ, NDST1, RSPH3, GLI1,
AKTIP, CRB1, NDUFB2, PRKN, ADAM33, C1QTNF3, PAM, EIF4EBP2, SGSH, TAFA5, CA11, AGGF1, TENM3, BAMBI, GFOD2, LMBR1, IGSF10, PJA1, TRAK1, TMEM59, ADGRL1, ANGEL2, ITSN1, RERE, TRIM2,
MAN1A1, HDAC8, OGT, EFNA1, PCLO, UBE2B, TYRO3, CCNI, MYL12A, KIAA1217, ST3GAL6, SH3GL2, ASB15, TPRG1L, DDR2, AFG1L, DEAF1, PPIA, MED14, RNF141, RNF144A, CACNB2, ADAMTSL5, ABCG2, TEF

Study: GSE50000
Link: http://www.ncbi.nlm.nih.gov/geo/query/acc.cgi?acc=GSE50000
